Organism: Homo sapiens
Source: Enrichr library LINCS L1000 Chem Pert
Set type: genes differentially expressed after treatment with a drug or compound
Resource: https://clue.io/

Up-regulated or higher (45):
- DLGAP1 (DLG associated protein 1)
- CDKN2A (cyclin dependent kinase inhibitor 2A)
- POLG2 (DNA polymerase gamma 2, accessory subunit)
- ATP6V0E1 (ATPase H+ transporting V0 subunit e1)
- FGA (fibrinogen alpha chain)
- AMPD1 (adenosine monophosphate deaminase 1)
- PKP3 (plakophilin 3)
- APIP (APAF1 interacting protein)
- STAT5B (signal transducer and activator of transcription 5B)
- DTL (denticleless E3 ubiquitin protein ligase adapter)
- ARMH3 (armadillo like helical domain containing 3)
- COL11A2 (collagen type XI alpha 2 chain)
- CYP2A7P1 (cytochrome P450 family 2 subfamily A member 7 pseudogene 1)
- ACOX3 (acyl-CoA oxidase 3, pristanoyl)
- SLC25A16 (solute carrier family 25 member 16)
- CA5BP1 (carbonic anhydrase 5B pseudogene 1)
- CNDP2 (carnosine dipeptidase 2)
- TFDP1 (transcription factor Dp-1)
- PAGR1 (PAXIP1 associated glutamate rich protein 1)
- DHRS12 (dehydrogenase/reductase 12)
- B4GALT3 (beta-1,4-galactosyltransferase 3)
- CHIC2 (cysteine rich hydrophobic domain 2)
- MELK (maternal embryonic leucine zipper kinase)
- HROB (homologous recombination factor with OB-fold)
- AMOT (angiomotin)
- RPN1 (ribophorin I)
- CNTLN (centlein)
- CRYZ (crystallin zeta)
- HPCAL4 (hippocalcin like 4)
- NREP (neuronal regeneration related protein)
- CEP135 (centrosomal protein 135)
- LMO4 (LIM domain only 4)
- ZNF586 (zinc finger protein 586)
- RFC5 (replication factor C subunit 5)
- CCKBR (cholecystokinin B receptor)
- CLCN7 (Cl-/H+ antiporter 7)
- ACTB (actin beta)
- GNL3L (G protein nucleolar 3 like)
- BAIAP3 (BAI1 associated protein 3)
- KLHL21 (kelch like family member 21)
- HSPH1 (heat shock protein family H (Hsp110) member 1)
- AMPD2 (adenosine monophosphate deaminase 2)
- IQGAP1 (IQ motif containing GTPase activating protein 1)
- FAM184A (family with sequence similarity 184 member A)
- DAXX (death domain associated protein)

Down-regulated or lower (35):
- RFX5 (regulatory factor X5)
- KCNJ12 (potassium inwardly rectifying channel subfamily J member 12)
- NR2E3 (nuclear receptor subfamily 2 group E member 3)
- HLA-DRA (major histocompatibility complex, class II, DR alpha)
- ITGA2B (integrin subunit alpha 2b)
- CEP85 (centrosomal protein 85)
- ME2 (malic enzyme 2)
- GUF1 (GTP binding elongation factor GUF1)
- CD320 (CD320 molecule)
- CNOT4 (CCR4-NOT transcription complex subunit 4)
- PRKACA (protein kinase cAMP-activated catalytic subunit alpha)
- ATP6V0C (ATPase H+ transporting V0 subunit c)
- ATP6V1D (ATPase H+ transporting V1 subunit D)
- CPE (carboxypeptidase E)
- CFAP68 (cilia and flagella associated protein 68)
- CETN3 (centrin 3)
- GNA11 (G protein subunit alpha 11)
- IL16 (interleukin 16)
- DPP6 (dipeptidyl peptidase like 6)
- SMNDC1 (survival motor neuron domain containing 1)
- STK38 (serine/threonine kinase 38)
- GUCY1A2 (guanylate cyclase 1 soluble subunit alpha 2)
- GABRG2 (gamma-aminobutyric acid type A receptor subunit gamma2)
- TRAM2 (translocation associated membrane protein 2)
- LDLRAP1 (low density lipoprotein receptor adaptor protein 1)
- CTTN (cortactin)
- CHMP6 (charged multivesicular body protein 6)
- HSPG2 (heparan sulfate proteoglycan 2)
- ARPC2 (actin related protein 2/3 complex subunit 2)
- DOCK9 (dedicator of cytokinesis 9)
- AGTR2 (angiotensin II receptor type 2)
- ABCA6 (ATP binding cassette subfamily A member 6)
- CHRNA4 (cholinergic receptor nicotinic alpha 4 subunit)
- FOLH1 (folate hydrolase 1)
- ARID5B (AT-rich interaction domain 5B)

Gene list: CPC008 VCAP 24H-geldanamycin-10.0
